Organism: Homo sapiens
Source: Harmonizome dataset GEO Signatures of Differentially Expressed Genes for Gene Perturbations
Set type: gene perturbation
Association: gene-gene associations by differential expression of gene A following perturbation of gene B
Measurement: gene expression by microarray

Increased expression (255):
ACAA1 ACSL5 ADAM3A ADAMTS1 ADGRF1 AFAP1 AGFG1 AGRN AICDA AK4 ANKRD13C-DT ANKRD36BP2 APBA3 APIP ARC ARF6 ATP6V1G1 ATXN2 BBC3 BCL11A BMP1 BST2 C7 CAMTA1 CASP5
CBR1 CCDC102B CCDC93 CCNL1 CD59 CDADC1 CFDP1 CHAC1 CHL1 CHORDC1 CIAO1 CNTN2 CNTN5 COL10A1 COLEC11 COPB1 CRCT1 CRIPT CRYAA CSNK2A1 CTPS2 CYP20A1 CYP39A1 CYTH2 CYTL1
DBH DCX DDX23 DENND2D DIO3 DLC1 DLST DMAC2 DNAJA2 DOCK1 DPP4 DPPA4 DSN1 DUOX2 DYNLT1 EBP ECHDC1 ECM2 EIF3D EIF4A2 ELL EMILIN2 ENDOU ENOSF1 ENSA
EPB41 EPHA2 EPHA5 EPHX2 ETFA FAT2 FGD1 FHL5 FKBP4 FKBP5 FLAD1 FLNB FOXL2 FSTL4 GAB1 GABRD GABRR1 GCNT2 GH2 GLRB GLYAT GPR107 GPR137 GPR143 GPR20
GRID2 GSTA4 GSTT2 GUCA1A HACD1 HAUS2 HMGCR HMHB1 HSD17B2 HSPA1A HSPA4L HSPB1 HSPH1 IFIH1 IFT140 INTS9 IQCH IRAK4 ITM2A JPH3 KCNG1 KCNK10 KCNK7 KDM1A KDM5D
LILRA4 LMAN2L LOC157562 LRRC19 MAGEA11 MAGOHB MAN1B1 MAN1C1 MAP1A MATCAP2 MCM3AP MEFV MINDY3 MKNK1 MKS1 MUM1 MVD MYH7B MYRIP NAT2 NCKIPSD NEFM NPL NRAP NRTN
NT5E OR12D2 PARP11 PCDHB8 PCDHGA8 PDE3B PDE4DIP PDZRN3 PEX6 PGGT1B PHF1 PIGN PILRB POF1B PPID PPIEL PPIP5K1 PPP2R2D PRAMEF12 PRDX1 PREPL PRG4 PRSS3 PTK2B PTPN13
RAB23 RAB38 RASSF9 RBM10 RBMX REXO2 RNF144A ROBO4 RPL15 RPL23AP7 RPL26 RTN4 RTP4 RUNDC3B S100B SART3 SBNO1 SCARA3 SCFD1 SEC14L4 SEMG2 SERPINB10 SERPINB2 SERPINB4 SERPINH1
SFSWAP SHOX SIX1 SLC1A3 SLC25A4 SLC5A12 SLC9A7 SLCO4A1 SLITRK5 SNRPF SP100 ST8SIA5 STT3A SUPT16H SUPT3H SUPT4H1 SYT12 TAF10 TBP TCF21 TFAP2A THAP1 THNSL1 TIPRL TKT
TM7SF3 TMEM140 TMEM151B TMSB15A TNFRSF11A TNPO3 TOX3 TRIM58 TSPAN9 TSPYL5 TTC17 TULP1 VASH2 VIP VNN1 WASHC3 WDR33 WFDC2 XAF1 XYLT1 ZFP2 ZNF177 ZNF214 ZNF266 ZNF331
ZNF334 ZNF423 ZNF426 ZNF692 ZNF768

Decreased expression (199):
ACP3, ADD2, ADORA2B, AKR1C3, ALDH1A1, AMPD1, ANKRD17, ANXA2P3, APH1B, ARHGEF12, ASPHD1, ATRX, ATXN7L1, B3GALT4, BCAR3, BCKDK, CALY, CBLC, CBR3, CBS, CCDC144A, CCDC69, CCL2, CD14, CD226,
CD69, CD72, CDR1, CENPS, CEP295, CILK1, CIRBP, CLEC5A, CLEC7A, CNGA1, CNTNAP3B, COL6A3, COL8A2, COMMD4, CPB2, CRAT, CSDE1, CSH2, CTNNBIP1, CTNND2, CTSW, CYLC1, CYP3A4, CYTIP, DGCR6L,
DGKI, DHRS2, DOCK2, DOK3, DRG1, EPM2AIP1, EPN1, EYA1, FAM131B, FBXL8, FBXO38, FDXR, FGF3, FGFBP1, GCM1, GLI2, GLUD2, GOLGA8A, GPR183, GPR4, GREB1L, GSTM4, H2AC17, H2BC9, HERC3,
HMGB3P1, ICA1, IFT52, IL20RA, INPP1, IQCE, ITGA1, ITIH4, KCNQ1, KCNV1, KDELR1, KIF15, KLHL7, KLRA1P, KPNA4, KRT85, LDHAL6B, LIMD2, LMNB2, LPA, LPAR6, LSP1, MACROD1, MAFB, MAFF,
MAFK, MAP3K14, MAP4K2, MARCHF2, MCF2L2, MEAF6, MED24, MEIS1, METTL3, MITF, MPPED2, MTMR9, MYO5C, NAA38, NDRG2, NEUROD2, NEUROD6, NIPA2, NLGN4Y, NLRP3, NLRX1, NUP98, OR52A1, OSBPL10, PCK1,
PDE6D, PDLIM2, PDZD8, PGF, PHF20, PLA2G2F, PLBD1, PLEC, PLEKHG6, PLK2, POU4F3, PPP2R2A, PRG2, PSG3, PSMD11, PTDSS1, PYGB, RAB11FIP1, RAP1GAP2, RENBP, RGS20, RHBDF1, RIPK4, RNF24, RPL23,
RPS2P45, RPUSD2, SELENOP, SEMA6C, SERPINA4, SF3B2, SGK1, SIT1, SLC13A4, SLC15A3, SLC16A8, SLC35D2, SNRPA1, SNX10, SPATA2L, SPTAN1, SSR2, STAG3L1, STIL, SYF2, SYNCRIP, SYNPO2L, TCEAL1, TCF7, TMEM134,
TMEM222, TMSB4Y, TNP1, TRAF3, TRIB1, TRPM3, TRPV4, TSFM, TSKU, TUBB, UGGT2, UPK2, VPS54, WBP4, WLS, YKT6, ZC3HAV1, ZCCHC24, ZMYM1, ZMYND11, ZNF254, ZNF432, ZNF614, ZNF669

Gene set: SYNCRIP_OE_GDS1886_83_human_THP-1 cells
Study: GDS1886
Link: http://www.ncbi.nlm.nih.gov/geo/query/acc.cgi?acc=GDS1886
